# Palmatine (chloride)_SW480

Organism: Homo sapiens
Source: Harmonizome dataset Tahoe Therapeutics Tahoe 100M Perturbation Atlas
Set type: drug perturbation
Association: gene-drug perturbation associations by differential expression of gene following drug perturbation
Measurement: gene expression by RNA-seq

Palmatine (chloride) perturbation in SW480 cell line (Tahoe Therapeutics)

Increased expression (100):
HNRNPA2B1 HSP90AA1 ITPR2 INTS6 VCL NFAT5 ENO1 ANXA2 DSPP WWOX SMURF2 CHST11 SLC2A3 IMMP2L DNAJC5 BCL2L1 SLC12A2 HSP90AB1 APLP2 TOP2A PTPN14 FAT1 PDLIM5 HSPA8 EZR
HUWE1 MYH9 RPS2 GLI3 SEPTIN9 SMC4 LMO7 LOC102724023 PCBP2 SYT1 YAP1 RAD51B NCEH1 TBL1XR1 SPTAN1 MGAT5 VMP1 TJP1 ACTN1 ACTN4 TNS3 SMAD3 CENPF MAN1A1 MACF1
TEAD1 ZSWIM6 PRKDC WNK1 SFPQ SAMD4A ROCK2 DDX3X PCLO SPTBN1 HIVEP2 SNTB1 FLNA ECT2 YBX1 ASAP1 SMYD3 PCSK5 DCBLD2 MKI67 NEBL SYK SLC1A5 UBAP2 BMP5
MSI2 LRMDA EGFR YWHAE RRM2 GAPDH EEF1A1 AFAP1L2 STK24 LDHA B4GALT5 CTNNA1 DYNC1H1 RABGEF1 AATF ARID1B SERBP1 SIPA1L1 KPNA4 GPHN PRELID2 TIAM1 DNAJC15 MYO10 TPI1

Decreased expression (100):
ROBO2, AKAP12, TMSB10, RPS6, RPL35A, ANO1, TPT1, TMSB4X, CDH13, RPS19, ZMYND8, ZBTB20, ITGB4, CDK6, ESYT2, NDRG1, SEMA3A, POLR2A, HMGA1, P4HA1, MAML2, RPL36A, VOPP1, NAV2, RPS24,
PHLDA1, PTMA, CBX3, ZNF292, PERP, FRMD5, SKAP1, PTPRN2, VIM, GBE1, ZFP36L1, SLC5A3, ERRFI1, JMJD1C, GLG1, CDKAL1, EEPD1, PPARG, SCD, RPL23, KRT8, GNAS, RPL34, MT1X, S100A4,
SOX4, PFN1, KDM3A, FTH1, FTL, CCND1, MYOF, BRWD3, ACTG1, RASA3, GOLGA4, THOC2, RPS23, MATR3, IER3, GRIK5, RBM25, WDFY2, RPL32, CEP95, GARS1, SRRM2, PABPC1, ROBO1, MORF4L2,
KIZ, TOMM20, PDGFA, SLC38A1, RPS14, RPLP1, MRPS6, IGF2, INPP5D, RPL4, HMGB1, GCC2, PIK3C2A, EPB41, GNPDA1, RPS21, SERPINE1, SPNS2, PRRC2C, HSP90B1, EIF1, RPL37, AP3B1, RLF, S100A6
